Organism: Homo sapiens
Source: Harmonizome dataset LINCS L1000 CMAP Signatures of Differentially Expressed Genes for Small Molecules
Set type: small molecule perturbation
Association: gene-small molecule associations by differential expression of gene following small molecule perturbation
Measurement: gene expression by L1000 assay

Increased expression (168):
NFKBIA, MAP1LC3B, DDB2, CXCL8, CADM1, INPP1, NR4A2, LAMC2, CHI3L2, PTX3, TNFRSF10B, MICALL1, EPHA2, HBEGF, NOTCH1, EFNB2, DUSP1, LTF, BHLHE41, IL1B, MYBPC1, TNFAIP3, AREG, RRP12, LMO3,
IER3, TRA2A, CELF2, ANKRD10, ZFP36, PLK3, CHI3L1, TRAF1, CLK4, EHD1, MAFF, ICAM1, CHIC2, CX3CL1, DYRK3, RHOB, RELB, FAS, TRIM22, CCL4, DUSP14, CD69, NUP58, MCL1, GBP1,
PDGFA, CD83, IRF1, KIFAP3, FOSB, TNFAIP2, BAX, CXCL3, PTGER4, TNIP1, MIR22HG, NRIP1, TFAP2B, FEZ1, SDC4, DDIT3, CXCL13, TOB1, MYB, ABAT, PAX8, CXCL1, GATA3, LDLR, SMAD3,
SOD2, CH25H, KLF10, GADD45B, IER2, CCN1, TNFAIP1, LIPG, NINJ1, ATF3, GEM, PTP4A1, ATP1B1, BAG1, DUSP5, PPM1D, NUP98, LIF, CXCL2, JUN, G0S2, RIPK2, PMAIP1, BTG3, RSL1D1,
BCL2A1, PLA2G4C, FHL2, BIRC3, AEN, ZC3H12A, SCGB2A2, CCNL1, SRSF7, EGR3, FOS, SAMD4A, PER1, PPP1R15A, EFNA1, CLU, TUFT1, RRAD, NR4A1, ETS1, IL6, EGR1, JUNB, TIGAR, KLF6,
DNAJB2, CD55, SIK1, TAF1D, DUSP2, SELE, CDKN1A, EGR2, EIF5, IER5, GADD45A, IGF1R, ZMAT3, SRSF11, TNFSF4, IMPA1, LAMB3, PHLDA2, KLF4, TJP2, SESN1, SCUBE2, SOCS1, CCL2, BHLHE40,
IL32, BCL3, UFM1, SQSTM1, HMGCS1, FDXR, TCIM, KLHL21, CCL20, CCDC90B, SLC2A6, SUCO, BTG2, PLAU, 1060P11.3, CSF2, ABLIM1, TXNL4B

Decreased expression (90):
NDC80 CALD1 PCSK1 SST ZMYND8 NR2F2 S100P NETO2 TOP2A CDK1 PSCA NQO1 IMPA2 FGB CST1 CDCA3 HSPA8 HLA-DQB1 TIMP3 RNF128 UGP2 FOXM1 LBR CDC20 TUBB
BIRC5 SUV39H1 ADGRG6 DUSP4 NTS BUB1 FGF13 S100A7 TSPAN8 SPC25 ASPM CPE TBL1X FRZB AKR1C3 OIP5 PDE10A IGL STC1 FOXG1 FZD2 KIF20A RACGAP1 KIF4A PIMREG
YWHAE SDC2 LMNB1 HSPA1A ECT2 KIFC1 AKR1B10 GTSE1 MYBL1 KIF18B CEACAM5 DLGAP5 CCNA2 RHOBTB3 LYZ CENPA EDNRB DEPDC1 SPINK1 PPARG GSTA1 NEK2 CENPF PBK PITX1
AURKA TMSB15A INSM1 SEPHS1 GAL MAP1B HMGB3 CST7 PAPSS2 PLK1 SLC6A14 SLC4A4 VCAN CCND1 CCNB1

Gene list: BRD-K37798499_-666_A375_6.0_h_10.0_um
